CPC015 NPC 24H-rhamnetin-10.0
Homo sapiens, Enrichr library LINCS L1000 Chem Pert

Set type: genes differentially expressed after treatment with a drug or compound
Resource: https://clue.io/

Up-regulated or higher (27):
ANKRA2, ATXN7L1, C2CD2L, CASKIN2, DCAF6, HDGFL3, IFT81, IMPG1, KCND3, KCNJ12, LHX2, MBNL1, MLNR, NQO2, PLSCR2, POGLUT2, PPP6R1, PTK2B, PTPRJ, RBMS1, RFX1, RGS5, RRP8, SLC29A1, TMT1A,
TP53BP1, XK

Down-regulated or lower (18):
C6orf62, EPS8, APOOL, FAM149B1, ADCY2, ASIC2, AKT1, NPBWR2, DLGAP1, BTK, GFRA2, PMP22, PPIL2, TBXA2R, DHRS2, CRYGA, GMNN, CTNNA1
